# Retinyl

Organism: Homo sapiens
Source: Enrichr library LINCS L1000 Chem Pert Consensus Sigs
Set type: genes differentially expressed after treatment with a drug or compound
Resource: https://maayanlab.cloud/sigcom-lincs/#/Download

Up-regulated or higher (246):
CYB5A, EIF4E2, BATF3, COX7B, NCKAP1, ENPEP, CALB1, NFE2, PRR5, VAMP5, CAP2, APCS, FKBP5, KIAA0232, TRIM14, LRRC17, ALDH1A1, SLC2A5, SAP30, SNX10, ANXA10, CTSO, BMP7, BLNK, HGD,
HOXB7, RHOB, RAB29, ID3, SLC48A1, HOMER2, HS3ST1, SFRP4, SERPINA3, HOXB2, HOXC6, IDH1, ALDH3A1, BLMH, CALCA, GATM, SRGN, TMEM176B, CASP2, GPX2, GSTT1, TYMP, PFKP, KLK11, TMEM176A,
GC, CSRP1, BAG3, DPYSL3, GALNT2, CDH2, CFI, BCHE, E2F2, ALOX5, C1QA, MME, NQO2, ADGRG2, MAGEA3, CDC42SE1, SORD, HILPDA, TMOD1, FKBP9, TMEM14A, NAT1, GSTO1, AKR1C1, DEFB1,
UCP2, ABCA8, GALNT7, JMJD6, BHMT, CD163, DNM1L, AKR1C2, ALDH1A3, SERPINF1, BTK, LRRC15, NRN1, JPT1, PLA2G2A, SEL1L3, PRUNE1, MCM3, PXMP2, FMO1, ECI2, EAF2, CXCL9, AK4, BASP1,
SCD, ALDOB, DTNA, CXCL10, KIF14, CFHR2, SYNM, SPP1, GBP2, CILP, DEPP1, DHRS2, GBP1, TNFSF4, MRPS16, CD99, SNRPG, KCNJ16, PDIA3, KLHDC2, ECM2, NDUFC1, ZIC1, RXRA, DENND2D,
TXNDC9, GLUL, CHL1, PRDX4, BAG2, ADH5, PDZK1, PIR, HMGCS1, CYP3A4, MTA1, AKR1B10, RAD23B, LEPROT, SLC16A4, SEPHS2, PSCA, LMO2, CD38, TM4SF4, CHRNA9, PSMA4, LEPR, BST2, FPGS,
MAGEA6, ANXA2, FABP4, STAP2, ACSL3, CYP1B1, KLK13, SYBU, MAFB, VDAC1, IFT25, CPS1, SPINK1, FGL2, ZBTB20, MTERF3, PTGIS, MRPS7, SLC2A2, LCK, RARRES2, CCL5, IL6R, APOB, MSMB,
NUP62, ENOPH1, SPINK2, VCAM1, PNMA1, NOX4, SCNN1A, SLC1A1, APOC3, AQP9, C1R, BPHL, CHI3L2, KLK12, TCIM, NR2F6, ELOVL2, NUP85, GLDC, MZB1, C1S, ETNK2, CTSB, GCH1, SGPL1,
RHOBTB3, AIM2, MAOB, CD27, MRPL19, USP6NL, IFI30, RNF167, TDO2, SERPING1, HSPA6, KLK10, ELP5, BHMT2, GIMAP4, TBC1D9, C1QB, SERPINE2, CFH, CP, PRPSAP1, AEBP1, RAB20, TSKU, AKAP12,
SERPINB6, HMOX1, UCHL1, GSTA1, ITGAE, MCUB, NSG1, THBS2, CFB, ATF5, C1RL, SYNGR3, DDHD2, RAB13, CTSL, SUV39H1, CXCL13, COL3A1, HSD11B1, DFFB, PITRM1

Down-regulated or lower (245):
SHC1, FST, TENT5A, RGS5, ISL1, SERPINI1, NTRK2, BTG3, MT1X, AKR1B1, IKZF1, AUTS2, DOCK4, VEGFA, DSP, SH3BP4, TPPP3, TSPAN4, TSPYL5, CAPN3, CHST1, SESN1, CADM1, BICC1, FLNA,
SFRP1, TBX3, EREG, ZCCHC14, STK26, SOX4, NR3C2, CCNB1IP1, FBN2, ARHGAP29, TNC, MAN2A1, GSTM3, BEX1, SFN, MT1H, DEFA4, PLAT, DMBT1, CXCL1, SLCO3A1, DIAPH2, KCNJ2, CD83, UNC13B,
ADCY9, OLFM4, KIF5C, DDX21, PDPK1, NT5E, CCDC92, NPRL2, SPRY2, ANXA3, CDH1, LRRN3, FCGBP, PEG10, MT1F, RAB38, ANOS1, INSIG1, RELB, MT1E, PTP4A1, QKI, PLPP3, KLF5, ICAM1,
PPL, SOX9, IFITM1, CRISP3, WFDC2, KRT5, WWOX, CNN3, RET, ADAT1, CXCL12, PRR16, ANKRD11, SSR4, NPY, DSC3, SPRR1B, SPRY1, HERC6, CDCP1, DLK1, TACSTD2, MT1HL1, CACNA2D2, NRP1,
TLE1, HPRT1, APLP2, SERPINB2, ERAP1, MX1, CXADR, IER3, PLK2, MARCKS, TMEM45A, NRGN, TUFT1, DKK3, PADI2, GNG11, GREM1, THBD, RUBCNL, MS4A12, VPS51, MS4A3, GPX1, CCN3, CYBA,
CLDN8, TGFBR3, STC1, TIMP3, UFM1, PPP3CA, BCL2A1, ADGRF5, FAR2, PHLDA1, NEO1, GDF15, HOXB13, CLDN4, PRG2, HAUS4, DUSP6, TPSAB1, ITGA6, CORO1C, ASPH, SPINK5, CCL20, IFIT1, ZNF331,
NETO2, CEACAM7, DNAJA3, TSPAN13, PRSS3, ELANE, SEMA3B, ADRB2, EPHA2, CA2, TACC1, TM4SF1, SYNJ2, THBS1, ITGA2, PLS1, NR4A2, GABRE, PLAU, IL6, CHMP4A, CSTA, EFNB2, LAMP3, RSL1D1,
DLD, HDAC9, KCNK3, OXA1L, CA4, PKIA, AZU1, HLA-B, FGF13, NOP2, PTX3, G3BP1, SPRY4, SEMA3C, ROR1, CLEC4A, DNAJB6, MMP8, DKK1, ARHGAP32, CD9, COL15A1, BID, PACSIN3, TMSB15A,
G0S2, IRS2, GAS6, PRDX2, SELENBP1, PPP1R16B, STMN2, EPS8, STARD13, CEACAM8, ENPP2, CHGB, CEACAM6, MT1G, VSNL1, KRT6B, TPSB2, PDGFC, CCL2, MACF1, SDC4, KRT6A, BPI, TFPI2, COL21A1,
TCN1, KRT14, ABL1, PTPN13, CXCL3, ATP8A1, KRT15, APOLD1, PFDN2, MET, EML4, CRABP1, APLP1, LDOC1, GALC, TFAP2C, AGTR1, S100A14, ITM2A, MT2A
